Gene list: soman 7305 rat GSE13428 sample 2634
Species: Rattus norvegicus
Database: Enrichr library Drug Perturbations from GEO
Study: GSE13428
Set type: genes differentially expressed after treatment with a drug or compound
Resource: http://www.ncbi.nlm.nih.gov/geo/

Up-regulated or higher (394):
Abra, Acap2, Acer2, Acot2, Adamts1, Adgrl4, Adm, Adrb1, Akap17a, Akirin1, Amer2, Angptl4, Arc, Arf4, Arhgap25, Arhgap32, Arid5a, Arl4a, Arl4c, Arl4d, Armcx5, Nat8f3, Ass1, Atf3, Atf4,
Atg16l1, B3gnt2, Bag3, Bambi, Bcl6b, Bdnf, Bmp2, Bphl, Btg1, Btg2, C1qc, C1s, C2cd4b, Ca3, Cadm1, Cartpt, Cbln1, Ccdc184, Ccl2, Ccl3, Ccl4, Ccl7, Ccn1, Ccn2, Ccnd1,
Ccnl1, Cd83, Cdc14a, Cdh22, Cdkn1a, Cebpb, Cebpd, Ch25h, Chac1, Chek1, Chka, Chmp1b, Chrna5, Chrne, Cited2, Clcn3, Cnksr3, Cnpy3, Coq10b, Cort, Cpg1, Cplx3, Creg2, Crem, Crh,
Crhbp, Crispld2, Cry2, Csrnp1, Csrnp3, Cttnbp2nl, Cwc25, Cxcl1, Cxcl2, Ddit3, Ddit4, Ddx3x, Dgcr6, Dio2, Dnajb1, Dnajc9, Dok5, Dusp1, Dusp10, Dusp4, Dusp5, Dusp6, Dyrk2, Egfl6, Egr1,
Egr2, Egr4, Ell2, Elp5, Emd, Emx2, Epha2, Epha5, Ephx2, Eprs1, Ermp1, Errfi1, Etv2, Eva1c, Fam107b, Fam111a, Fbxo33, Fcgr2b, Fezf2, Filip1l, Fn1, Fos, Fosb, Fosl1, Fosl2,
Foxf1, Fundc2, Gabra3, Gad2, Gadd45b, Gadd45g, Gch1, Gem, Ggn, Gla, Gpd1, Gpr19, Gpr4, Gprc5a, Grem2, Gtse1, Hbegf, Heca, Heph, Hes1, Hivep1, Hmgcr, Hmox1, Hnrnpll, Homer1,
Hs6st1, Hsd17b7, Hspa1a, Hspa1b, Hspb1, Ibsp, Icam1, Id1, Idi1, Ier2, Ier3, Ifit2, Ifit3, Ifrd1, Il1a, Il1b, Il4r, Impdh2, Ina, Inpp5d, Insig1, Irak2, Irf2bp2, Irs2, Isg15,
Itgb3, Jun, Junb, Kcne4, Kdm6b, Klf2, Klf4, Klf5, Klf6, Klf9, Lbh, Lcmt2, Lcp1, Lmo7, Cstf3-ps1, LOC100360174, Dscam, LOC102551114, LOC100363708, LOC100365221, 1700020N01Rikl, LOC100910826, LOC100912041, LOC100912446, Tsc22d1,
Albfm1, LOC494529, Depp1, LOC684841, Tcim, Tp53rka, LOC688560, Lrrc32, Lrrc8a, Lrrc8b, Lsr, Lypd6b, Lyve1, Maff, Mafk, Man1b1, Map3k6, Mcl1, Mef2c, Mertk, Mnd1, Mras, Mt1a, Mt2, Ndel1,
Nedd9, Nek1, Nfil3, Nfkb2, Nfkbia, Nfkbid, Nfkbiz, Nip7, Nr4a1, Nr4a2, Nr4a3, Nt5e, Nufip2, Nxf5, Nxph3, Oas1b, Olfm3, Olr1, Osgin1, Otud1, Pank1, Pard6a, Pcdh10, Pcdh8, Pcna,
Pcsk1, Pde4b, Pdk4, Pdpk1, Peli1, Penk, Per1, Pex13, Phactr3, Phf20, Phlda1, Pim3, Plac9, Plagl1, Plat, Plcxd3, Plekhf1, Plk2, PMF31, Polr1h, Ppig, Ppm1k, Ppp1r15a, Ppp2r3b, Prm1,
Procr, Prr5, Ptges, Ptgs2, Ptp4a1, Pvr, Rab20, Ramac, Rap2a, Rasgrf1, Rasl11b, Rassf1, Rbm3, Rbm47, Rbms1, Rd3l, Rexo4, Bfar, C10h5orf15, C10h17orf75, Eola1, C11h21orf91, Steep1, Rgs2, Rgs4,
Rhpn2, Rin2, Ripk3, Ripk4, Rln1, Rnf39, Rorb, Rpp38, Rprm, Rps13, Sat1, Scg2, Sertad1, Sfxn5, Sgk1, Sh2b2, Sh3rf1, Siah2, Sik1, Sla, Slc13a3, Slc16a3, Slc1a4, Slc25a25, Slc2a1,
Slc2a5, Slc3a1, Slx9, Smc2, Socs2, Sowahc, Spag4, Sphk1, Spry1, Srf, Srrm2, Stk10, Syngap1, Syt4, Taf11, Tagln2, Tal1, Tceal8, Tent5b, Tes, Tfap2c, Tgfb1, Tgif1, Timp1, Timp3,
Tinagl1, Tiparp, Tle3, Tmem119, Tmem252, Tnf, Tnfaip6, Tnfrsf11a, Tnfrsf12a, Tob1, Tor3a, Tp53rkb, Tpd52, Tpm4, Trib1, Trio, Trmt10c, Trps1, Tsc22d2, Tsc22d3, Tslp, Tspan31, Tspyl2, Ttc39b, Tubb6,
Twist1, Uaca, Uap1, Ube2n, Ube2w, Usp27x, Usp36, Vasp, Vgf, Vps37b, Wdr45b, Zbtb10, Zbtb44, Zfand2a, Zbtb35, Zfp36, Zfp36l1, Zng1a, Zrsr2-ps1

Down-regulated or lower (206):
Stk25, Serinc2, Fance, Gdf10, RT1-A3, Abhd14a, Fdxacb1, Pnpla1, LOC100912465, Zfp772, Rasl10a, Krcc1, Jph1, LOC100365899, Dus2, Smg8, LOC102555503, Lpar4, DDIT4L2, Dusp2, Zscan22, Hey1, Cmc1, Tdrp, Zfp667,
Zmym1, Cdc25b, Ddx20, Mex3b, LOC687856, Fgd5, Slc47a1, Znf846, Ocln, Ccdc90b, Zbtb49, Wdr89, Rbm12b, Rasl12, Eva1b, Nat8b, Pskh1, Tmem204, Prmt6, Rnf113a1, Supt7l, RT1-CE16, Csrp2, Usp33, Fat4,
LOC100365106, Rnf166, Zfp821, Bcdin3d, Zfp830, Rpusd2, Zswim3, Hbb-bt, Axin2, Npy5r, Slc6a20a, Slc38a6, Comt, Ilf3, Setmar, Zfp46, Pxylp1, Tnc, Spryd4, Hhex, Zfp3, Tnfrsf25, Rbm48, Exo5, Ppp1r3c,
Kcna4, Aplnr, LOC100912093, Gimap5, Matcap1, Tmem177, Lsm10, Eif3c, Tifab, Mrgbp, Rbak, Ccdc77, B3galt4, Zdhhc13, Zfp386, Apba3, Lss, Gna12, Tmem98, Sox18, Zfp956, Alas2, Zbtb5, Zfp287, Nqo2,
Syt1, Dbr1, Mecom, G0s2, Eif2b1, Zfp418, Cxcr4, Ppcs, Mir29c, Alg2, Nlrx1, Cd48, Psmg3, Neurod1, Fzd2, Pard6b, Gpr12, Pkp1, Dolk, Tmem140, Mfap3l, Zfp574, Zfp354a, Pwwp2a, Jhy,
Uhrf1, Tnfrsf11b, Toe1, Cdca4, Med17, Wac, Pagr1, Pierce2, Zfp672, Mgst1, Pabir1, Zfp867, Mier3, Champ1, Gemin4, Pcgf6, Zc3h6, Nmb, Zfp105, Mir23b, Skp2, Zbtb43, Acaa1b, Mx1, Ttr,
Bud13, Tia1, Slc30a6, Nup62, C13h1orf115, Aloxe3, Hes5, Taf1d, Alox15, Lrp11, Rimkla, Urb2, Adnp2, Amph, Tmem67, Zfp455, Nhlh1, Slc35d3, Hba-a3, Wdr5b, Mycn, Saysd1, Afap1l2, Mylip, Ift70a1,
Det1, Fbln2, Zfp799, Nanp, Kin, Gimap6, Ccdc62, Ccnj, Calhm2, Ankrd49, Shpk, Lcat, Tmem138, Tlr2, Prmt2ip, LOC100365845, Rbm5, 2610008E11Rikl, Ifrd2, Arl5a, Sncg, Rwdd2a, Lyst, Hic2, Tcf7,
Plk5, Tefm, Gnat3, Tradd, Fam180a, Tasor2
